Set: CPC001 HCC515 24H-gr 127935 hydrochloride-10.0
Species: Homo sapiens
Database: Enrichr library LINCS L1000 Chem Pert
Set type: genes differentially expressed after treatment with a drug or compound
Resource: https://clue.io/

Up-regulated or higher (145):
- AASS (aminoadipate-semialdehyde synthase)
- ABI2 (abl interactor 2)
- ABI3BP (ABI family member 3 binding protein)
- ABL1 (ABL proto-oncogene 1, non-receptor tyrosine kinase)
- ACAA2 (acetyl-CoA acyltransferase 2)
- ACVR1 (activin A receptor type 1)
- ADCY2 (adenylate cyclase 2)
- AK2 (adenylate kinase 2)
- AKIRIN2-AS1
- AKR1C2 (aldo-keto reductase family 1 member C2)
- ALDH1A3 (aldehyde dehydrogenase 1 family member A3)
- ALDOB (aldolase, fructose-bisphosphate B)
- ALG12 (ALG12 alpha-1,6-mannosyltransferase)
- AMOT (angiomotin)
- ANGPT2 (angiopoietin 2)
- APC2 (APC regulator of Wnt signaling pathway 2)
- APEH (acylaminoacyl-peptide hydrolase)
- AQP1 (aquaporin 1 (Colton blood group))
- ARAP2 (ArfGAP with RhoGAP domain, ankyrin repeat and PH domain 2)
- ARHGAP19 (Rho GTPase activating protein 19)
- ARHGAP22 (Rho GTPase activating protein 22)
- ARHGAP28 (Rho GTPase activating protein 28)
- ARRB2 (arrestin beta 2)
- ASCL1 (achaete-scute family bHLH transcription factor 1)
- ATP2B1 (ATPase plasma membrane Ca2+ transporting 1)
- ATP6AP2 (ATPase H+ transporting accessory protein 2)
- ATXN10 (ataxin 10)
- BATF (basic leucine zipper ATF-like transcription factor)
- BET1 (Bet1 golgi vesicular membrane trafficking protein)
- BHLHE40 (basic helix-loop-helix family member e40)
- BIRC2 (baculoviral IAP repeat containing 2)
- BLCAP (BLCAP apoptosis inducing factor)
- CA12 (carbonic anhydrase 12)
- CA4 (carbonic anhydrase 4)
- CACNA1D (calcium voltage-gated channel subunit alpha1 D)
- CACNB2 (calcium voltage-gated channel auxiliary subunit beta 2)
- CACYBP (calcyclin binding protein)
- CAPN10 (calpain 10)
- CAPRIN1 (cell cycle associated protein 1)
- CBFA2T2 (CBFA2/RUNX1 partner transcriptional co-repressor 2)
- CBLL1 (Cbl proto-oncogene like 1)
- CCDC144A (coiled-coil domain containing 144A)
- CCKBR (cholecystokinin B receptor)
- CCL25 (C-C motif chemokine ligand 25)
- CCNA2 (cyclin A2)
- CCND1 (cyclin D1)
- CCND2 (cyclin D2)
- CD300A (CD300a molecule)
- CDC14B (cell division cycle 14B)
- CDH3 (cadherin 3)
- CDK4 (cyclin dependent kinase 4)
- CDS2 (CDP-diacylglycerol synthase 2)
- CEP72 (centrosomal protein 72)
- CEP76 (centrosomal protein 76)
- CFAP45 (cilia and flagella associated protein 45)
- CGREF1 (cell growth regulator with EF-hand domain 1)
- CH25H (cholesterol 25-hydroxylase)
- CHRDL1 (chordin like 1)
- CHRND (cholinergic receptor nicotinic delta subunit)
- CIZ1 (CDKN1A interacting zinc finger protein 1)
- CLASP2 (cytoplasmic linker associated protein 2)
- CLCN7 (Cl-/H+ antiporter 7)
- CLDN18 (claudin 18)
- CLEC1B (C-type lectin domain family 1 member B)
- CLN5 (CLN5 lysosomal BMP synthase)
- CLPX (caseinolytic mitochondrial matrix peptidase chaperone subunit X)
- CLTA (clathrin light chain A)
- CMKLR1 (chemerin chemokine-like receptor 1)
- COL1A1 (collagen type I alpha 1 chain)
- COLGALT2 (collagen beta(1-O)galactosyltransferase 2)
- CPD (carboxypeptidase D)
- CR2 (complement C3d receptor 2)
- CRAT (carnitine O-acetyltransferase)
- CRISP1 (cysteine rich secretory protein 1)
- CSDE1 (cold shock domain containing E1)
- CXCL10 (C-X-C motif chemokine ligand 10)
- CXCL11 (C-X-C motif chemokine ligand 11)
- DEFB1 (defensin beta 1)
- DHRS12 (dehydrogenase/reductase 12)
- DLGAP1 (DLG associated protein 1)
- DLGAP4 (DLG associated protein 4)
- DMPK (DM1 protein kinase)
- DNMT3L (DNA methyltransferase 3 like)
- DPT (dermatopontin)
- DSG2 (desmoglein 2)
- DSP (desmoplakin)
- EI24 (EI24 autophagy associated transmembrane protein)
- ELP4 (elongator acetyltransferase complex subunit 4)
- EMX1 (empty spiracles homeobox 1)
- EP400 (E1A binding protein p400)
- FAM149B1 (family with sequence similarity 149 member B1)
- FBXL14 (F-box and leucine rich repeat protein 14)
- FBXO24 (F-box protein 24)
- FN1 (fibronectin 1)
- FOXG1 (forkhead box G1)
- FRS2 (fibroblast growth factor receptor substrate 2)
- GADD45B (growth arrest and DNA damage inducible beta)
- GHR (growth hormone receptor)
- GMNN (geminin DNA replication inhibitor)
- GNB5 (G protein subunit beta 5)
- GNG5 (G protein subunit gamma 5)
- GPR12 (G protein-coupled receptor 12)
- GRN (granulin precursor)
- GTF2H3 (general transcription factor IIH subunit 3)
- H2BC8 (H2B clustered histone 8)
- HBS1L (HBS1 like translational GTPase)
- HDAC6 (histone deacetylase 6)
- HERC5 (HECT and RLD domain containing E3 ubiquitin protein ligase 5)
- HK2 (hexokinase 2)
- HLA-DRA (major histocompatibility complex, class II, DR alpha)
- HTR5A (5-hydroxytryptamine receptor 5A)
- IFT122 (intraflagellar transport 122)
- ITGA4 (integrin subunit alpha 4)
- JPT2 (Jupiter microtubule associated homolog 2)
- LMO4 (LIM domain only 4)
- LOC100499177
- LOC644450
- MAGOHB (mago homolog B, exon junction complex subunit)
- MFNG (MFNG O-fucosylpeptide 3-beta-N-acetylglucosaminyltransferase)
- NAXD (NAD(P)HX dehydratase)
- NKAPD1 (NKAP domain containing 1)
- NOTCH1 (notch receptor 1)
- NTRK2 (neurotrophic receptor tyrosine kinase 2)
- PAGR1 (PAXIP1 associated glutamate rich protein 1)
- PAX4 (paired box 4)
- PDGFRA (platelet derived growth factor receptor alpha)
- PLCE1 (phospholipase C epsilon 1)
- PLS1 (plastin 1)
- PMM2 (phosphomannomutase 2)
- PPARG (peroxisome proliferator activated receptor gamma)
- PTN (pleiotrophin)
- PTPRF (protein tyrosine phosphatase receptor type F)
- RFX1 (regulatory factor X1)
- SMC1A (structural maintenance of chromosomes 1A)
- STK10 (serine/threonine kinase 10)
- TANK (TRAF family member associated NFKB activator)
- TAX1BP1 (Tax1 binding protein 1)
- TBC1D9B (TBC1 domain family member 9B)
- XK (X-linked Kx blood group antigen, Kell and VPS13A binding protein)
- ZNF783 (zinc finger protein 783)
- ZNF787 (zinc finger protein 787)
- ZNF79 (zinc finger protein 79)
- ZNHIT2 (zinc finger HIT-type containing 2)
- ZNHIT3 (zinc finger HIT-type containing 3)
- ZNHIT6 (zinc finger HIT-type containing 6)

Down-regulated or lower (76):
- ABHD6 (abhydrolase domain containing 6, acylglycerol lipase)
- H2AC4 (H2A clustered histone 4)
- AHCYL2 (adenosylhomocysteinase like 2)
- CIAO3 (cytosolic iron-sulfur assembly component 3)
- GATA3 (GATA binding protein 3)
- ATP8B4 (ATPase phospholipid transporting 8B4 (putative))
- IKBKE (inhibitor of nuclear factor kappa B kinase subunit epsilon)
- NOX4 (NADPH oxidase 4)
- ZC2HC1C (zinc finger C2HC-type containing 1C)
- JMJD6 (jumonji domain containing 6, arginine demethylase and lysine hydroxylase)
- XBP1 (X-box binding protein 1)
- CIB2 (calcium and integrin binding family member 2)
- CADM4 (cell adhesion molecule 4)
- GAS2 (growth arrest specific 2)
- EYA3 (EYA transcriptional coactivator and phosphatase 3)
- CAPN6 (calpain 6)
- CYTH1 (cytohesin 1)
- TFDP1 (transcription factor Dp-1)
- RAB31 (RAB31, member RAS oncogene family)
- ANKLE2 (ankyrin repeat and LEM domain containing 2)
- APAF1 (apoptotic peptidase activating factor 1)
- ARL1 (ARF like GTPase 1)
- FOLH1 (folate hydrolase 1)
- ADAM3A (ADAM metallopeptidase domain 3A (pseudogene))
- BACH1 (BTB domain and CNC homolog 1)
- PSMG1 (proteasome assembly chaperone 1)
- FERMT2 (FERM domain containing kindlin 2)
- QTMAN (queuosine-tRNA mannosyltransferase)
- CCNF (cyclin F)
- TGFBR2 (transforming growth factor beta receptor 2)
- EED (embryonic ectoderm development)
- GUCY1A2 (guanylate cyclase 1 soluble subunit alpha 2)
- COX5B (cytochrome c oxidase subunit 5B)
- ASNS (asparagine synthetase (glutamine-hydrolyzing))
- H2AC8 (H2A clustered histone 8)
- ADGRE3 (adhesion G protein-coupled receptor E3)
- CD47 (CD47 molecule)
- ARSB (arylsulfatase B)
- ADGRA2 (adhesion G protein-coupled receptor A2)
- ERG (ETS transcription factor ERG)
- BMP7 (bone morphogenetic protein 7)
- CEACAM7 (CEA cell adhesion molecule 7)
- CALM1 (calmodulin 1)
- ANKHD1 (ankyrin repeat and KH domain containing 1)
- FGF18 (fibroblast growth factor 18)
- PRRC2C (proline rich coiled-coil 2C)
- CHD7 (chromodomain helicase DNA binding protein 7)
- CDYL (chromodomain Y like)
- GIP (gastric inhibitory polypeptide)
- AMD1 (adenosylmethionine decarboxylase 1)
- TRAM2 (translocation associated membrane protein 2)
- GPX7 (glutathione peroxidase 7)
- CHRNA5 (cholinergic receptor nicotinic alpha 5 subunit)
- DUSP3 (dual specificity phosphatase 3)
- PMS2P3 (PMS1 homolog 2, mismatch repair system component pseudogene 3)
- CD84 (CD84 molecule)
- TMED10 (transmembrane p24 trafficking protein 10)
- GFI1B (growth factor independent 1B transcriptional repressor)
- KDELR2 (KDEL endoplasmic reticulum protein retention receptor 2)
- CALU (calumenin)
- DNAJC1 (DnaJ heat shock protein family (Hsp40) member C1)
- ALOX12 (arachidonate 12-lipoxygenase, 12S type)
- STAT5B (signal transducer and activator of transcription 5B)
- ASGR2 (asialoglycoprotein receptor 2)
- DEGS1 (delta 4-desaturase, sphingolipid 1)
- IL1B (interleukin 1 beta)
- BTN3A1 (butyrophilin subfamily 3 member A1)
- GMIP (GEM interacting protein)
- CACNA1I (calcium voltage-gated channel subunit alpha1 I)
- IFNA2 (interferon alpha 2)
- WDR26 (WD repeat domain 26)
- H2AC6 (H2A clustered histone 6)
- AMH (anti-Mullerian hormone)
- CUL9 (cullin 9)
- PTPRC (protein tyrosine phosphatase receptor type C)
- DCAKD (dephospho-CoA kinase domain containing)
